# KCNN4

Organism: Homo sapiens
Source: Harmonizome dataset LINCS L1000 CMAP CRISPR Knockout Consensus Signatures
Set type: gene perturbation
Association: gene-gene associations by differential expression of gene A following perturbation of gene B
Measurement: gene expression by L1000 assay

potassium channel, calcium activated intermediate/small conductance subfamily N alpha, member 4. The protein encoded by this gene is part of a potentially heterotetrameric voltage-independent potassium channel that is activated by intracellular calcium. Activation is followed by membrane hyperpolarization, which promotes calcium influx. The encoded protein may be part of the predominant calcium-activated potassium channel in T-lymphocytes. This gene is similar to other KCNN family potassium channel genes, but it differs enough to possibly be considered as part of a new subfamily. [provided by RefSeq, Jul 2008] (NCBI Entrez Gene Database, 3783)

Increased expression (250):
CXCL14, LSM5, TMT1A, ANOS1, NNMT, AQP3, SERPINF1, HS2ST1, UCP2, TXNDC9, ALOX5, CDC20, CDH1, CFI, C3, AQP1, SLC39A8, NMU, TMSB15A, S100A2, FRZB, ARID4A, HMGB3, EPCAM, SERPINA1,
C7, TACSTD2, ADIRF, NPY1R, MGP, XPO7, SCNN1A, MAFB, TSPAN7, LIMS1, FGF13, RFC3, NFIB, MPZL2, RAPGEF5, JPT1, CYTL1, EGLN3, UBR7, PLN, DAXX, SLC25A15, TSPAN13, TCIM, PRPF4,
MAD2L1, HS3ST1, THBD, MYH11, CYP2B6, GINS1, IGF1, SNRPG, BCHE, CHN1, THBS1, POLE2, MSLN, AMIGO2, LAMP5, ZW10, CEP15, MAGEA3, BANK1, NCAPD3, HMGB2, PRPS2, SPON1, TDG, PDLIM3,
FBXO21, POGLUT2, CXADR, PLAT, NETO2, GIMAP6, WT1, EOGT, CCL19, DCK, CRIP2, MYH10, PHTF2, VCAM1, DCLK1, IL17RB, PCLO, IGFBP5, MFHAS1, CD93, CTSC, DEFB1, PRKD3, GREM1, ARHGEF6,
TAGLN, CTSH, DDHD2, RTN1, PIR, DPYSL3, DCPH1, ADGRF5, TMEM204, IRAK3, FGFR2, PLK1, CDC7, MRPL57, MAOA, WDR7, CP, COMMD8, FRMD4B, RUFY3, C1D, TFDP1, ITM2A, SMC1A, NAAA,
ZBTB16, SLC25A13, TFPI, VBP1, GEMIN2, CPB1, KIF14, ST6GALNAC5, RAI2, GCH1, CLIC2, NELL2, CHFR, PTK2, PLTP, SPRR1B, LAMA5, GAL, UBE2C, NEDD9, ABCC4, CD44, PDE2A, OSBPL8, DKFZP586I1420,
SLC19A2, AGTR1, ASPM, PLA2G12A, TSPAN12, DEGS1, PCLAF, PRKAR2B, SLBP, MRS2, SFPQ, ST6GAL1, RPA3, NCALD, PUDP, TSEN2, LRRC40, SHROOM2, CCL21, PCCA, RWDD3, CCNE2, TBL1XR1, LIPT1, TMX1,
ELOVL6, NIPSNAP2, ASH2L, GRB7, LRRC8B, UGT2B28, HEATR1, SAP30, PDZRN3, ALG6, SLC20A1, CDKN2C, DCTPP1, GPD1L, LY86, FECH, PTMA, MECOM, LDB2, EBLN2, SAMD4A, ANKS1A, TRPS1, LSM6, MS4A4A,
OIP5, WFDC2, LSM3, THSD7A, PRC1, RGS5, MCUB, HPRT1, MLH1, HOPX, FBP1, REV1, SNRPF, RBBP8, ALG5, ELK3, HOXD1, ZCCHC10, IL33, SKP2, PTBP2, SLC3A1, ACAT1, GATA2, COBLL1,
HIC2, NOL4, RRAGA, LDLRAD4, SORD, LMO2, ZNF512B, FCGR2A, ZNF532, KIF20A, HADHA, LRRC17, MS4A6A, MOCS2, ZNF721, UNC45A, NUP37, ASPN, CHSY1, PCNA, PCK1, TPRKB, FASN, DEK, SPARC

Decreased expression (250):
CHAC1 SERPINB2 SRC IGFBP6 S100P ATF3 MAP7 TRIB3 SPINK2 AZGP1 HMOX1 CDA SOX9 TSPAN8 PPP1R15A CXCL8 IFI6 TFF1 LTF AKR1B10 PPP1R3C SPINK1 PLPP3 FIS1 MVP
RABAC1 S100A12 LPIN1 BASP1 G0S2 PDE4DIP ASNS SLC5A6 PCDH9 JMJD6 EREG MZB1 BTG1 COL9A2 UBE2L6 CHI3L1 IFI44L CEBPG MBOAT7 TENT5A CLIP2 DUSP5 ALOX5AP FKBP11 JUNB
TIMM22 LGALS1 ATF4 BLNK BST2 TNFRSF12A TARP SPRY2 TNFAIP3 KDM5A USP18 CXCL5 DNMBP SPATA20 SNAP25 FAM30A DDIT3 METRN CKAP4 SPOCK1 YARS1 RBCK1 ZSWIM8 KDELR3 CDKN1A
GADD45A AGR2 EGR1 FSTL3 DKK1 KDM3A BEX1 TRAPPC3 LGALS4 RCAN1 H1-0 GLRX CHPF2 PLAUR FAM117A AKAP8L TSPO MGLL BAMBI MCTP1 NRCAM TFF2 RELB LARP6 TNFRSF17
RRAGD CEACAM6 MX1 FOSL1 SIRT3 HAS2 RRBP1 PENK TGFB1 UCHL1 TPM2 HSPA5 DNAJB2 ETFB FTH1 GRWD1 ADAM12 PIP5K1B ARHGAP22 TCN1 EIF1AY ETHE1 USP47 STC2 CEACAM1
EFNB2 FNBP1 CACNA1A IFRD1 POU2AF1 ADM IL1B IRF1 AK1 P4HA2 CNOT4 IL21R LY96 WNT5B LTBP1 PGGHG CDK5RAP3 POLR2I RHOC COL9A3 NFIL3 RAB11FIP1 BAX PACSIN2 SLC7A11
TM4SF20 TRIP6 ADGRE1 CREB3L1 TIMP2 GRN F3 PPFIBP2 TYMP IFIT1 YME1L1 ATP2A3 RHOF MAPKBP1 CANT1 GPATCH8 CD59 SERTAD2 CTSZ IL13RA2 ZFP36 CLIP3 MAP1A GABARAPL1 IFIT3
STX1A TNFSF9 CEMIP JMJD1C PLIN3 KCNN4 SND1 ADA FGA MMP3 CRCT1 RRP12 BIN1 ALAS1 NR1D2 DUSP2 TNIP1 ZKSCAN1 CD82 ACADVL CDH17 SIRPA GCNT3 HAS1 BIK
BMP2 SERPINB1 CREB3L2 RASSF1 KLF2 NRBF2 CTSG EIF4G3 LPXN ANGPT1 PFKM IFI44 VGLL4 CD1B PEG3 EPS8L3 GNA11 TMC5 GABRP ARHGAP17 CALCOCO2 PRSS8 BPI WARS1 MYO6
SUPV3L1 ZNF394 IFI30 PBX3 SERPINE1 LGALS3BP BBX H2AC6 EHHADH VEGFC CRISPLD2 NPC1 PILRB CLPX ECM1 IFI35 ASS1 DMPK PALLD GSK3B IFITM2 PNMA2 CREG1 MAP4K4 KLF5

Link: https://ncbi.nlm.nih.gov/gene/3783
